Organism: Homo sapiens
Source: Harmonizome dataset LINCS L1000 CMAP CRISPR Knockout Consensus Signatures
Set type: gene perturbation
Association: gene-gene associations by differential expression of gene A following perturbation of gene B
Measurement: gene expression by L1000 assay

Increased expression (250):
XIC, AMDHD2, ZNF589, TMSB15A, CRIP1, BLTP2, NRGN, LOXL1, TLCD3A, HOPX, NPTX2, ESR1, FZD5, SLC1A1, STEAP1, ID4, RAMP1, SFTPC, CORO1C, HOXB7, ARHGEF3, EMP2, TRAF4, PAPSS2, FXYD6,
GPC4, ALDH5A1, HOXB6, SLC15A2, PCSK1N, FASN, PI4KA, TXNDC9, ECI2, CRIP2, GCHFR, SFTPA2, ENO2, CD99, NUDT11, ARNT2, ARG2, SHROOM2, LMO3, CDC42, NVL, CRYM, HPGD, RADX, FLNA,
TSPAN13, TFDP2, IL17RB, CD52, SNAP23, ACP3, TSC22D1, PRKCB, SPON1, GRHL2, PITPNC1, CNOT8, BANK1, GREB1, EMX2, TFPI, IFT57, ODC1, SFTPB, MRS2, COQ8A, CSRP3, IFT52, APOA1, AQP3,
CTNNAL1, MDK, ZFP36L2, SORD, ARMCX6, PFDN5, SLC25A46, CARHSP1, SH3BGRL, TMEM126B, CCK, KLK2, TCEAL2, SLC7A8, DIP2C, RBM47, TUBA1A, PRKD3, MAP2K6, NXN, SLC47A1, ZDHHC4, ANO1, PLGRKT, LRP4,
MATN2, CYP1B1, GRB14, MAOB, GLO1, TRAPPC3, FZD6, SCGB2A1, RANBP9, ATXN1, CHRDL1, TAGLN2, SULT1C2, CTSV, HS3ST1, SERPINB1, CRYBG1, ESYT1, CAV1, CEP15, BCHE, PSMA6, ORC4, FLOT2, PALLD,
CAV2, H1-10, RFC5, MOCS2, SLC38A2, PRR13, TOR3A, ANKRD49, RRAS2, PDE2A, SPAG5, PDCD4, MRTFB, UTP6, SINHCAF, NHS, CNPY3, RWDD1, MREG, ITPR1, SUPT6H, EXOSC9, RAI2, NUDT4, MAT2B,
LIPT1, MMP11, SDF2L1, PTGER3, TP53TG1, KDM6A, STON1, SLC33A1, RAB25, ZNF467, ZNF239, OSER1, KATNA1, GRB7, APOBEC3G, CD200, CETN2, SERPINF1, SERINC5, FAM162A, SNX3, SPARCL1, KLK3, CHKB, AMD1,
F2RL1, ERGIC2, ERP29, CIAO3, DNALI1, UBE2D3, E2F2, PEX3, NME7, GDF3, SDF2, CEP70, PPP1CB, ITM2C, PFKP, ACSF2, MYBL2, GAL, GUK1, BCAS3, MYO1C, FGG, SEPTIN6, NELFE, DNAJC7,
BEND5, TTC1, NME4, NDN, CLOCK, UBE2B, PGAP6, SELENOP, SNHG32, OSR2, PPP1R3C, ABCA3, MCTS1, RSL24D1, REXO5, ST13, ATG5, BAALC, LINC00623, GDF11, MAFB, CDKN2C, NUSAP1, ESD, EMILIN1,
MXI1, HOXD10, NSA2, IRF7, MSX1, CD2AP, PRKD1, ZNF200, PLEKHF2, UBN1, CDC25C, MORC4, PPP3CA, SMC1A, PCNP, AEBP1, PEBP1, EEF1B2, PYGB, TFRC, CLGN, TRNAU1AP, EFCAB11, TEAD4, RWDD2A

Decreased expression (248):
PCNA, RPS4Y1, TCN1, RARRES1, KRT23, S100A8, KRT14, EPB41L3, RB1, LGALS3BP, MAGEA3, DIPK1A, TYMS, C1QA, ALDH1A1, RRBP1, HLA-DQA1, C1QB, CHGB, C3, KCNJ2, ANPEP, DKK1, ZEB2, CX3CR1,
TMEM230, RHOBTB3, S100A9, PADI2, LTF, CRYAB, FNDC3B, KRT17, ELF5, CFB, PLAT, IKBKE, KDM5D, GABRE, OLFM4, TMEM176B, PTPRA, NOP56, BTBD3, SAMSN1, CCP110, IDH3B, LCN2, PLCB4, IKZF1,
AGTR1, CHD7, RCBTB2, TAGLN, CPB1, PEG10, FXYD5, CXCL1, TMEM176A, GCLM, TSPO, MBL2, GABRP, OXTR, CD14, EIF1AY, CEP170, AKR1C2, SIRPA, ALOX5AP, DACH1, TLR4, PTPRD, SCD5, ZBTB38,
HBD, S100P, MARCKS, MAB21L1, GNG11, AKT3, PDGFD, DDRGK1, ATP1A2, PHACTR2, MMP7, LUM, AK1, PRNP, KRT7, MGAM, ASS1, PCLAF, DEFA5, DYNC1LI2, TMEM260, CLU, ABCA2, OLR1, S100A12,
PCDH9, FMO2, BBOX1, GPX2, TFF3, RGS1, IL32, TRPA1, IGFBP6, SLC35D1, TUBB4B, STAB1, LRRC8D, AKR1B1, STEAP3, RELN, CLC, NEAT1, CD163, CYBB, CLCA1, ASPA, ADM, BASP1, SFRP1,
MCAM, CXCL12, PLBD1, FGF1, NRIP3, GASK1B, CNTN1, SNRPB, CDH17, ACSL1, PIP, COL3A1, CXCL5, CSNK2A1, P2RX5, SOX10, TNFRSF10B, SYNM, TRIM29, TM4SF1, TNFAIP6, TLE4, ADAMDEC1, TOB2, F3,
HBEGF, SOX9, ENTPD4, SERPINA1, PLK2, WIPF1, RIN2, SLC7A11, EPS8L2, CDS2, NFASC, TFPI2, ST6GALNAC5, ABCA1, FCGBP, KLF5, IFI44L, PLAGL1, CAPN3, ZBTB20, POSTN, KIAA0930, AKR1C1, PMP22, SLC25A37,
FABP5, SLC75A1, SMAD7, KANK1, ATP8B1, CALR, TPPP3, KLK6, CRH, PFN2, CORO2B, MTUS1, RAB14, KIF16B, ZKSCAN1, CCR1, KIF5B, HSPA2, CASD1, C3AR1, MFHAS1, ACADVL, IFITM2, AZU1, VPS16,
RECK, RET, GATM, RHOBTB1, MARCHF3, AOC1, FBLN2, LIPG, GABARAPL1, XPO7, NID2, SPINK4, ABCA8, PTGDR, GGH, NTRK2, SEC23B, EFHD1, TM6SF1, ATP10B, PLIN1, GOT2, REG3A, PCBP4, XAF1,
CTSZ, MTCL1, RABAC1, NNMT, ZIC1, IL7R, FCGR3B, ITPA, LIMCH1, ELOVL1, OSBPL1A, GIMAP6, SPIN1, FRMD4B, GSTT1, ZNF160, MCM4, MCOLN1, ESF1, TNFAIP2, ADAM9, MMP8, FBXW12

Set: PBK
PDZ binding kinase. This gene encodes a serine/threonine protein kinase related to the dual specific mitogen-activated protein kinase kinase (MAPKK) family. Evidence suggests that mitotic phosphorylation is required for its catalytic activity. The encoded protein may be involved in the activation of lymphoid cells and support testicular functions, with a suggested role in the process of spermatogenesis. Overexpression of this gene has been implicated in tumorigenesis. Alternative splicing results in multiple transcript variants. [provided by RefSeq, Jul 2013] (NCBI Entrez Gene Database, 55872)
Link: https://ncbi.nlm.nih.gov/gene/55872
